# BRD-K15467014_3-(2,8-dinitro-10,11-dihydro-5H-dibenzo[b,f]azepin-5-yl)-N,N-dimethylpropan-1-amine oxalate KCR-18_HT29_24.0_h_10.0_um

Organism: Homo sapiens
Source: Harmonizome dataset LINCS L1000 CMAP Signatures of Differentially Expressed Genes for Small Molecules
Set type: small molecule perturbation
Association: gene-small molecule associations by differential expression of gene following small molecule perturbation
Measurement: gene expression by L1000 assay

Increased expression (40):
ALDOC, MAN1C1, CRISP3, IQGAP1, MGP, SLCO3A1, STC2, PDGFC, KRT15, INSIG1, A2M, AQP3, IGFBP2, NR2F1, LTBP1, MTUS1, LGR5, TFPI, CSTA, 1060P11.3, HMGCS1, MAF, BEX3, S100P, MAFB,
GSN, TIAM1, TGFBI, ITM2A, ITGA6, MET, NDRG2, KLHL9, DDIT4, CYP51A1, GABRP, DEPTOR, AGR2, LGALS3, ANXA1

Decreased expression (16):
- ACSL1 (acyl-CoA synthetase long chain family member 1)
- CHL1 (cell adhesion molecule L1 like)
- FASN (fatty acid synthase)
- GSE1 (Gse1 coiled-coil protein)
- ID4 (inhibitor of DNA binding 4)
- IGHM (immunoglobulin heavy constant mu)
- MAP1B (microtubule associated protein 1B)
- MME (membrane metalloendopeptidase)
- PLOD2 (procollagen-lysine,2-oxoglutarate 5-dioxygenase 2)
- SCG2 (secretogranin II)
- SLC1A1 (solute carrier family 1 member 1)
- SLC2A5 (solute carrier family 2 member 5)
- SLC5A6 (solute carrier family 5 member 6)
- TNFAIP6 (TNF alpha induced protein 6)
- TPM4 (tropomyosin 4)
- TWIST1 (twist family bHLH transcription factor 1)
